Gene set: GSE123638,GSE123639 3 V 1 BORTEZOMIB HUMAN
Species: Homo sapiens
Database: Enrichr library RummaGEO DrugPerturbations 2025
Study: GSE123638, GSE123639
Set type: genes differentially expressed after treatment with a drug or compound
Resource: https://rummageo.com/

Up-regulated or higher (1583):
SLC7A5 ALOXE3 ST13 MED23 INTS4 CEP170 PPIB ADPGK RICTOR ATXN2L DERL1 TNFRSF10B BTAF1 SELENOF CNIH1 ARID4B PIEZO1 GOLGA7 ZNF655 ELF3 ZFAND2A DUSP14 RAP2B CLIC1 L3MBTL2
F11R KRT18 PPP6C EIF3E ATAD1 JMY MAPK6 ZNF160 PHLDA1 PTTG1IP ZNF277 SLC45A4 CYTH1 TOM1L1 ATG4A GLG1 CSRNP2 FBXO31 NLRP1 KDM5C SLC30A7 VCPIP1 UAP1 RBM48 N4BP2L2
MYO1B PTPN12 SEL1L3 SYVN1 SELENOK CD44 RAB22A SNX13 EPCAM BSCL2 ICAM1 MTMR6 MPZL3 MMGT1 DYNC1I2 ETNK2 IDE TXNL1 PARP4 APOBEC3B TGDS DIAPH1 CCDC174 ZPR1 DHX29
COPA HSPA4 LHFPL2 UBE2H KRT16 SLTM EEF2 ARK2N ARHGAP32 PPP1R2 CSNK2B MAPRE1 NCKAP1 DYNLL2 PFDN2 AARS1 PABPC1L SERINC1 MIOS TMEM38B PLBD2 STOX2 DOCK5 UTP4 NAMPT
PSMB3 EXOC8 DVL3 PICALM ZFAND5 CBR3 TDRP EIF2S1 ATP6V1G1 MARCHF5 ITGAV SMIM13 ZNF823 KDM6B PFKP XPO6 SLC1A5 SBNO1 TPD52L2 UBE2B NPIPB3 EIF6 CDC37L1 GTPBP1 FLNA
PRXL2C RUNX1 SIRT1 CREBRF YBX1 ZFR RGPD1 ATOSA NSFL1C PPP1R15A MACF1 SERPINB8 TUBA4A WWP1 GMNN SIK3 ANP32E SYNE3 FBXO38 CEP20 BFAR JMJD6 SAV1 FASTKD5 DMXL1
GPX3 SEC13 GADD45A KCTD5 TERF2IP SELENOS GAK PRELID3B SLC36A4 UBR2 SARS1 PSMB6 TFDP2 GFPT1 VCP MGST1 EPHA2 PTS CXCL16 ZNF300 GDAP2 PCYT1B ADM MYC FRMD4B
TNFRSF10A FTL FAM241B SNIP1 MITF HBP1 RAB5A EIF1AX AK6 TMEM41B GTPBP4 RAB24 GOLGA6L9 TMBIM6 NIT2 PSMC6 DCTN2 RBMS1 FARSB ZNF562 FGFR1OP2 SLC8B1 HUWE1 RTN4 ERO1B
PSMD14 NCOA4 ASAP2 RLIM HAPSTR1 UBE2O MPHOSPH10 MFN1 TRAK2 FBXO28 BNIP3L TIAL1 DFFA ELOVL5 CTR9 TMC7 GLIPR1 HSPA9 CTNNA1 SUCO ZC3H12C IL18 KIF5B PGRMC1 NFAT5
PDZD8 TMPRSS13 ZNF165 SUGT1 TRIO INO80B ATG14 BEST1 BRD9 LAMP3 MORF4L2 FBXO3 SLC6A4 ZSCAN26 PPFIA1 DNAJC21 GPRC5A PLEKHB2 KLC1 FHIP2A RBSN CIZ1 UBE2W TNKS2 UFM1
AHR THOC5 ZNF770 ULK1 BNIP3 USP42 NFKBIA PSMD3 COQ10B TCEA1 USP47 RLF ATP8B3 TAF4B METAP1 S100A10 FAM174A ABCF3 KLHL28 SOS2 OCLN MAPRE2 CAMSAP1 CLDN4 TTLL7
AMMECR1L WASF2 DDRGK1 KRT80 BEX2 ABCD4 IL6R NAA20 SLC25A21 OFD1 ISG20 MARCHF6 BRD2 DNAJA4 RPL4 WDR48 SH2B3 FAM53C STX12 SLC1A4 LARP6 HSPE1 ACO2 PSMC4 C6orf62
UBE2D3 WDR36 ADAM9 RPL15 DEDD2 RTCA SDC4 TNIP1 LCN2 TMEM265 NAP1L1 WARS1 UBR4 DDX5 YRDC YIPF4 RAB35 TMEM259 NFE2L1 PRDM2 OSBPL10 GDAP1 PSMA7 EEF1G PNN
AEN ATXN1L ARFGEF3 TFG CDC16 APP RSPRY1 SBF2 RPL14 NDEL1 SPRY4 ABL2 IL33R FOXJ3 TBC1D15 L3HYPDH RNF13 H3-3B ARIH2 CWC25 DCTN4 TRIB3 ACAP2 MPP3 CCDC91
YTHDC1 API5 BRD4 EBNA1BP2 IQGAP1 SUPT7L MED13 TFE3 SETD7 HSPB1 ASNS IRAK2 EPGN GPN1 NXF1 OSER1 CNST TMEM165 CDC73 RSL24D1 TASOR2 MAPK8 ARHGEF35 ZNF410 ELL
POLR2M GTF2H1 ZNF697 MOK RANBP2 UBALD2 GSR RCN1 MPZL2 SMURF2 GRPEL2 KLF5 HSPA4L YKT6 UPP1 STIP1 BAG5 RBM19 EIF3J ING3 TSR1 CDK7 RPN2 RIOK3 ATG2B
BAG2 CASP8 NT5C2 PALLD DDX56 RNF216 CAMLG GSK3B OSBPL2 SLC39A14 MAP1LC3B2 WDR74 OSMR TNKS STK40 TICAM1 CFAP36 PRSS23 MANF ARL8A MICU1 RAB11FIP1 CCDC47 SRPRA FLII
PSMD2 STAT2 DNM1L RTCB MBD4 HLA-A CYLD PCF11 SAMD4B FASTKD2 LRPPRC PAPOLA SFTPA2 OPN3 SERINC3 MAFG RMC1 APOL2 MACIR ALS2 BIRC2 ACTR6 DNTTIP2 SF1 UBE3C
KDM6A YTHDF3 NCOA7 SLC41A2 CEP170B ABLIM1 FXR1 HBS1L EIF4G2 CCT5 HOOK2 MAN1A2 CTSL PRMT5 PITRM1 RAB10 SCEL GPATCH2L PPP2CA LRIF1 SACK1G EFL1 DPH3 HDAC9 RPL12
SH3BP4 GPR107 PLET1 RFFL TPMT MX1 NDFIP1 MICAL2 RBM12B MKRN2 SLC3A2 LYST SRP54 CD55 RAB21 HNRNPH1 FAM3C RBM11 ODR4 ZNF461 SNX29 IER5 PSMA5 ENC1 PSMC5
PTGES2 ZKSCAN8 TUBB2A CT45A5 CRELD2 AFDN CEP126 FAF1 GPATCH2 CHMP5 PPP1R15B SCFD1 ATF3 SOD1 IFNGR1 UBASH3B NAXD EREG MAP7D1 IER3 GBP2 SLC25A26 MYO5A UBXN4 TMEM59
MBIP XPOT IFRD1 USP14 YIPF5 F3 NSUN2 CCZ1B RNF115 NPC1 SLC6A9 TIRAP TYW3 MAP1LC3B SEC62 PRPF18 CLTC PSMB2 LARP4 CANX RNF4 USP15 SLFN5 STX6 PDLIM5
MACC1 NGLY1 U2AF1 INTS6 DDX24 LSG1 MAP1B CAMK2G GTF3C5 ADAMTS1 TRIP12 GOLT1A RNFT1 TRPV3 OTUD6B LPIN1 LMTK2 B4GALT3 MSRB1 CDK12 MAN2B1 TXNRD1 COTL1 RRP12 SNX11
NXPE3 SH3D19 THUMPD1 RUBCN FTH1 DAPK3 GOLGA6D SLC38A6 ANK2 TBCA VPS50 DNAJB9 KCTD20 MRNIP CREB3L4 SYTL2 FKBP4 TNPO1 RBM25 ATP2B1 RNF19A ERRFI1 ETF1 MAK16 SPATA2
HEXB ACTR3 MAPK7 TNFAIP2 DNAH14 HSF2 ENO1 PRPS1L1 UBE2Z ZMPSTE24 KBTBD8 PSMD4 PPP1CB RND1 MAX PTP4A1 HLA-C CALCA ATP6V1D FILIP1L TGIF1 TRNT1 CDC123 EEF1B2 PFDN4
CCDC59 RPS6KC1 DYNC1LI1 BEX4 UBQLN1 PHF20L1 P4HA2 B4GALNT1 UBB PSMA3 MARK1 BCL11B PLEKHH2 AKAP9 TM2D2 SYF2 WSB1 RELT PSMA1 PPIF IGF2BP3 MATN2 CPEB2 TPT1 LMLN
MBOAT1 TMOD3 ASPH MAL2 CSDE1 RSRC2 SERTAD2 AKIRIN1 STARD7 PSMC1 UBR3 ATP6V1A RBM12 SLC4A7 KLHL18 RALGAPA1 TULP3 SMURF1 E2F6 SNX9 PLAA RYR1 YTHDF1 IMPA1 DNAJA1
RAB6A PCYT1A BPNT2 AP4B1 FBXO42 YOD1 VMP1 MRPL47 ECPAS FNBP4 OXSR1 PPID TNFAIP1 HSPA13 NECAB2 MAGT1 ALS2CL GABPB1 IGHMBP2 NOC3L ZNF267 SDCBP2 ZNF197 PHF1 F2RL1
TTC4 SUPT6H ALKBH8 IFIT5 FCHSD1 DNAJB11 SESN2 NR1D2 DNTTIP1 HELB ZFAND1 ZBTB10 SIPA1L2 GCLC EMC7 SEC23B SLC38A1 UBE4A NUP153 IL32 DESI2 BECN1 PSMD6 POLK TSC22D2
UFD1 GCSAM TCP1 SIPA1L1 RCAN1 RPS6KB1 ZBTB21 TVP23B NPLOC4 ZNF518B SPTAN1 PSMD11 MTHFD1L MAFF CC2D1B HERPUD1 C12orf43 YBX3 DNAJB6 ARIH1 BCAR1 EPB41L5 AP5M1 EPRS1 FBXW11
CTNNAL1 SNX16 CTSA SERPINB5 ZFYVE26 EWSR1 RBM5 AFF1 NUP88 SUPV3L1 STK38L GARS1 GLO1 ZNF235 SAMD8 SART3 CCT2 AZIN2 PLA2G12A DENND5A RBM39 FXR2 IL15RA MED10 SLU7
TUBE1 HSPA6 VHL NOL8 SRGAP1 DDX39B HSP90B1 NCOA3 SCPEP1 SLC7A1 ERP44 KDM4A TACC2 TDG DNAJC2 FBXO30 SLC38A2 POLR3E KIF21A SNX10 RAD23B NTN4 DAXX PSAT1 DNAJB1
UBE2K USP53 GPBP1 FUS MAP4 WAPL TOX4 TBC1D23 CHMP4B ZC3H15 TALDO1 PPHLN1 TMCO1 HYOU1 SLC35F6 SHC1 GOLGA6C HSPB8 RAPH1 ABI1 SERINC5 KATNB1 COX19 THAP5 GTF3C4
ZNF292 HIGD1A CXCL8 UBAP1 ZNF365 CCPG1 FAM107B EAF1 ULBP2 PMAIP1 DAPP1 WDR26 BLOC1S2 WIPI1 CLCC1 CTAGE8 JOSD1 DENND2C HSPA8 C3orf52 RAB39B QSOX1 PVR DDIT4 FNTA
BOD1L1 ZNF507 NOP58 ERN1 BICD1 RPL9 NIBAN1 EIF3M MYH9 SHMT2 CREM SLC7A11 LDLR SRPRB ANKRD42 MPZL1 USP12 RABGGTB LARP1B ZNF654 TRIM27 RESF1 LTN1 KLHL21 RARS2
SRFBP1 LYSMD3 HGS MYT1 EEF1A1 CARS1 HSD17B12 IGF2R PABPC1 CENPT GABARAPL1 YARS1 DYNC1H1 CDCP1 AFF4 HSPH1 MAPRE3 FYRD1 EIF3I LIN54 TUBA1C PLPP5 IRS2 ISCU UBE2V1
ARL8B ARAP2 ALAS1 CTNNBL1 C9orf72 FAM219A ARRDC4 SCYL2 GPAT3 FAM13B NAA25 DNAJC6 JMJD1C CENATAC HHEX MAP3K2 MGLL MTO1 EIF2S2 BRIP1 MYL12A TAX1BP1 GPCPD1 PAWR CHMP2B
UXS1 TMEM184C AARSD1 PSMD13 NFKBIZ SLC23A1 TBK1 IRGQ IGF2BP2 MBNL2 ABHD4 NQO2 CHMP1B AP2B1 TP53BP2 SERPINA3 ATP6V0A1 ARHGAP5 ABITRAM AGO2 MFSD1 INO80 SLC9D1 CCNK MAGEA10
ZNF234 SEC61A1 CCNYL1 USP36 SLK DDX27 IDH1 RAP1B STX3 NUP58 CFL2 LAPTM4B ATF4 CBLL1 CAMSAP2 TNFRSF12A EIF4A1 LRRFIP2 PI4K2A ARHGEF5 TMEM87A DLGAP3 CDKN2AIP USP1 RUFY2
TAF7 KIF1B ZXDB EIF1AD SNRNP27 RND3 FERMT2 SRP68 EMC3 ADAM17 OGA SETD5 USP7 DSC3 EIF5 VPS37A PDE8A KMT2C NFKB2 NOTCH1 MICALL1 GDF15 STT3A DHX38 GTPBP2
SLC9A1 RNF14 CRY2 RRAGC CHORDC1 TTC5 RNF138 MRPL18 SLC25A25 RNF10 CRYAB KMT2A GNA13 GCLM BLTP3A LZTFL1 DYNLT3 SEC24D KRTAP11-1 DYNC1LI2 LRRC8A GOLGB1 CBL TARS1 AREG
IKZF5 LYN SPIRE1 NFX1 NFE2L2 MMP1 NDUFB9 ARRDC3 UBE2E1 MICALL2 PSMB7 PSMA4 MXD1 S100A11 MTPN CLIP1 SDCBP MTRF1L TAF13 ANKRD11 GNL3L ELL2 CLCN3 TJAP1 AKIRIN2
GLS2 MRPL32 SLC25A32 RHEB SH3RF2 SPATS2 MTDH LIN7C SQSTM1 ANXA7 PIP5K1A CHUK USP38 SPAG1 BBC3 QSOX2 MYH14 LGALS8 GOLGA3 NARS1 SAP18 PDIA3 ASCC2 IRF6 SLC25A51
PSMD12 RNF149 YME1L1 MED12 ILF2 SDF2L1 VDAC2 MAP3K14 AGTPBP1 HCCS C1orf116 PSMC3 SERPINH1 NRBP1 KDM3A LGALS3 KDM2A POLG2 CEBPG TRAPPC6B BLZF1 GOSR2 POC5 CREB5 BRWD1
SLC5A3 SENP5 LRRC59 SELENOT COPS5 BAIAP2L1 CAPN2 PI4KB ABCE1 SIN3B RUSC2 RPAP3 UBA2 MAN2A1 C1GALT1 ATF6 OSGIN2 PSMA6 CLDN1 AAK1 WIPI2 GTF2F1 DNAJA3 DCUN1D3 HNRNPH3
ZNF778 PSEN1 EIF3C TUFT1 CLINT1 LGMN VPS26A ESYT1 NUCB2 ARHGAP29 LIN52 PRRG4 TOP1 COPS2 HMOX1 ARF4 RPL7 CCDC93 TRAFD1 LYPD3 XPO5 WBP2 CASP7 SENP2 YEATS2
POLR2C EIF3H NIPAL3 TUBB4A PPP2CB STX16 USP9X NFKBIB CCNC SRXN1 CASP4 PSMB4 ARF1 CSRNP1 KIN CMPK1 BMS1 RDH11 NSRP1 E2F3 MCFD2 CCT4 PSME4 CEBPB ETS2
CLDND1 RB1CC1 ANXA1 BTN2A1 RMND5A ZBTB39 TUBB6 WDR1 ABCC1 C6orf89 PITHD1 ELOA KIAA1191 GDI1 RAB3IP PSMA2 BNIP1 PPP3CC HAUS8 ATXN1 SBDS AKR1B10 SLC18B1 FZR1 CFAP73
UBE2D1 SPAG9 WDR45B MID2 RANBP9 UCHL3 ATP6V1E1 VBP1 SDAD1 CHAC1 FNBP1 PTGES3 IL10RA PPTC7 PRDM4 ABHD17B SPTY2D1 ZFYVE27 BZW1 MAFK FEM1C CUL5 PEA15 PREPL PDIA4
TOM1L2 ARPP19 SELENOI MAST4 NRIP3 SLMAP CDC42BPA GRIPAP1 KRT6A DUSP12 DDIT3 TANGO2 B3GALNT2 PSMD8 LOC102724560 SGSH MSANTD4 PRNP OS9 TMBIM1 DCP1A IARS1 VEZT SETX VEGFA
ENAH NAT8 SMG5 ZCCHC8 CCT6A MEF2D MACO1 FLAD1 TNFRSF21 POLR3C MYO10 RMP64 DCAF13 STEAP1 PDRG1 LIN9 SMG1 SECISBP2L ZBTB43 HIPK1 RBM18 BIRC6 SUPT5H NMD3 POMP
METAP2 MCL1 CSRP1 PHKB MTHFD2 HMGCS1 IQCB1 SARAF DSG2 DDX47 HIP1R IL1RAP DNAJB4 NRAS PPRC1 PLEKHM3 AZIN1 MRPL4 PIGA ATP9A ZNF12 CCDC186 GK ATMIN NCF2
XRCC6 ITGB1 JUN CDC37 ZBTB7B BAG3 DHDDS GAB2 KLF6 MINDY3 IVL DMTF1 RPN1 SEL1L DNAJC3 PTPRK NOCT GLRX3 KPNA4 HSPD1 NLN PLEKHA3 UNKL INTS10 EIF2A
CRAMP1 STRN3 MRPS10 TAF1D ZNF189 MAP7 MRPL21 NCDN CALU PPM1B DHRS7 ISCA1 MTMR3 CDPF1 REXO2 GPATCH8 VIPAS39 HBEGF MAP2K1 MAP4K5 GLRX2 MSANTD3 POLR3F TAF2 CSGALNACT2
NFIL3 PGK1 ATP2A2 ABCB6 GNPDA1 PTPN11 SLC20A1 SEC14L1 CCDC126 NAT10 BABAM1 TIMM23B ATP6V1H MROH1 TRMT6 COLEC11 GPATCH3 LNPK RNF111 DDA1 ZFAND3 MACROH2A1 PYROXD1 OGT CWC27
SEPHS2 UNC5B TJP1 DAGLB RBM27 AHSA1 CLIC4 AKAP13 MLLT11 TMED5 NKX1-2 SLC25A38 DNAJC10 RNASE1 CALCOCO2 HELZ OSGIN1 CHPF2 TAF1A CYB5R1 TLK2 BUD23 TMEM33 STK17A EIF1
IDS PPFIBP1 TMEM43 ZNF222 SMOX LAPTM4A MRGBP RHOQ PNRC1 SNX24 CLU MRPS35 SINHCAF ABHD3 NDRG1 NEDD4L TWNK LRP10 LMAN1 STX18 PPP3CA TMEM40 KCTD9 ZFP36 TPP2
ITGA6 DIP2B ITGA2 SORBS1 TTC1 YY1AP1 NECAP1 BSDC1 YWHAG EXPH5 EXOC5 ITPKC FOSL1 NDFIP2 ZNF761 BCL10 NAA15 AKNA STAM SKP1 ARHGAP42 ERO1A FNDC3B ZBTB34 NEK1
ZNF791 UTP15 PYDC1 ZNF451 FEM1B APLP2 NUDC BLTP3B ANXA2 DICER1 TSPYL2 LAMB3 EIF4EBP1 BRF2 ARHGEF2 SNRNP48 PLPP3 ELOVL7 USP8 ABHD5 APMAP CRTC2 RNF11 TMEM208 SNX3
YPEL5 PUM3 ATP2C1 TRIB1 PTK2 HIF1A PHLDB2 TMTC3 MED15 SH3BGRL LONP1 SDE2 ATP2B4 PDIA6 DAAM1 LRP11 HNRNPA1 FLYWCH1 SOCS4 OGFOD1 RIPK2 RTRAF PPP2R2A GHITM SLC2A1
CCT3 CCT8 STYK1 HLA-B PSMD1 DHX36 PLRG1 HARS1 PRDX5 WDR45 KCMF1 TMX3 EAPP ACOT9 GPBP1L1 GOLGA2 POFUT2 EZR CCDC50 TXNL4B ZYX RAB5IF PNPLA8 TNPO3 KIAA1217
BLVRB HSP90AA1 EIF3A DOK7 CSNK1G3 SPATS2L LIMK1 ZSWIM6 TMF1 CEP104 RAB1A CLTB NGDN OPTN RNF6 C1orf52 RELA UBXN1 DNAJB2 MICB CCT7 EZH2 ATP6V0E1 BCAP31 CPEB4
ZDBF2 ZNF426 ZRANB2 NAA50 KLF4 MTPAP CSNK1A1 FBXO45 MARS1 HECTD1 WASHC2C RBCK1 BRD1 FAM91A1 ERC2 ZDHHC18 IBTK SERP1 RELB CCSER2 CHMP4C AP5Z1 OTUD7B EPC2 ADIPOR1
PTPDC1 BCL2L13 PITPNB HOMER2 LAMC2 NABP1 TRIM58 PELO

Down-regulated or lower (1409):
TMEM129, ZNF618, PEG10, WBP1, ITPK1, ST14, EPHB3, ABCC6, CCDC14, KREMEN1, AP2M1, LZTS2, CABLES1, SMYD2, TMEM134, ALDH16A1, ATP5MC1, MAGED2, INTS5, UPK3B, CLMB, CELSR2, TTYH3, EHD1, GSTM3,
H1-10, L3MBTL3, SH3GLB2, P3H4, LRRK2, PLXNB1, TRPM4, GNG11, PRR15L, MXRA7, ITGB4, CNN3, ISYNA1, ZNF512B, HSD11B1L, SEMA4A, CADPS2, NLRP4, EVL, MRPS21, DALRD3, RHOC, SLC19A1, OGDH, AHCY,
TROAP, WDR72, GLI3, PNPLA7, CHST12, IGFBP4, FKBP8, FOXRED2, ARL6IP1, IDH2, CDH15, LRRC45, XG, MYO1E, FJX1, NCBP2AS2, TYRP1, FBP1, NEK6, DLG5, MIMS2, CHKA, MANSC1, MMAB, DEF6,
EEF2K, SPA17, SLC10A3, MRPL12, ADRA2C, RETSAT, SASH1, ABCA3, JPH1, PIAS3, HDAC11, RAB3D, NTHL1, OAS3, ANP32A, H2AZ2, CYFIP2, ATP5ME, MRPL24, ERBB2, SIGIRR, TRAPPC2L, UBE2C, ASS1, CDKN2C,
HYLS1, IMPA2, ELOVL1, SLC44A2, CLIC3, TRIM28, DNMT1, H3-3B, EID1, SKAP2, MIF4GD, RIPOR1, TMEM250, TRMT1L, GGPS1, FREM2, CENPI, MTA2, KIF2C, TMEM14A, EME1, ZBTB7A, TTC3, SOX13, FA2H,
UQCC3, TSEN54, ATIC, AGR3, SEPTIN8, SF3B3, PXDN, THEM4, CDCA4, DHRS11, PRKAG1, YBX2, FGFR3, SLC25A5, MYL9, NEURL1B, DMPK, DAG1, BRI3BP, KDM4B, NECTIN1, ANXA9, CHLSN, LRATD2, NABP2,
TAPBP, CBX3, DHRS13, RAB34, EPPK1, CD9, CRIP2, S1PR5, RAB11FIP4, ZMYM3, NDOR1, CBX2, SORT1, IFT140, TRAM2, CAMK2N2, LTBP1, CGN, METRN, LLGL1, TMEM170B, RANBP3L, ZBTB40, MIPEP, TKFC,
ATP5IF1, CCDC92, GALNT10, ECI1, IRF2BP1, CYB5A, CORO1B, PTBP3, SRP9, PIDD1, VOPP1, PRR11, PLCXD1, OLFM1, HIP1, GPR137, TSPO, ABCB9, AMIGO2, HOXC8, ARL6IP6, FOXN3, LTBP3, IVD, HYAL2,
PER3, TSPAN14, IGFBP2, NDC1, SPTBN2, SULT2B1, CBX5, KSR2, IRX3, CNNM3, SPATA20, PDS5B, GVQW3, RGS3, PGP, PACSIN3, TENM3, KCNC3, ELP6, DCP2, DUT, PAPSS2, CARD14, MDH1, PROM2,
RABL6, SHISA2, TPX2, PTPRA, CBR4, GLB1L2, NDE1, ZNF467, SEMA3F, BPNT1, ANAPC15, PGCKA1, EPHA4, MEX3A, QARS1, PPCS, SQLE, SLC9A2, SCD, SH3BP1, KRT23, RNF213, SLC35A4, C1orf35, PPP3CA,
FMN1, IFITM2, PRXL2A, XYLT1, AURKB, CDCA8, CACNB3, ELL3, SUMF2, LSM2, SLC49A3, DYNC2I2, TTLL12, ATF7IP, HAGHL, PTEN, ABHD15, MMP11, UHRF1, ASIC1, SPEF2, VWA1, GALK1, CLN3, GTSE1,
IQCE, HSD17B8, XXYLT1, AHNAK, MRPL49, TMSB10, LASP1, TFAP2A, MACROD1, CSKMT, LAMA5, XTBD1, EEFSEC, CD82, TMEM187, CNN2, THYN1, CA12, RORC, RORA, BTBD2, SMIM14, TIMP2, HEXIM1, TOB1,
LFNG, TM7SF2, RERG, NUDT16L1, ZNF318, HGH1, SNRPE, SIDT2, NHERF2, SALL2, DEPDC1, ARHGEF39, GINS2, SHANK2, KAT2A, MRPL13, TMA7, TMEM120A, ACTA2, FKBP3, RAB38, ABHD11, AKR1A1, KRCC1, NRSN2,
HMGN3, FBXL18, PSKH1, KREMEN2, ADGRG1, SULF1, FIBP, CYP1B1, DDB2, PKM, UACA, IGSF9, MOV10, TLCD1, TSPAN4, CFAP410, BST2, TGFB3, VSIG10, CALM3, ELAPOR1, REEP6, KANK2, ZBTB12, ANAPC11,
RXRA, NAXE, CKB, ZMIZ1, MYORG, SLC35B2, CANT1, SERPINA1, TMEM9, HMGB3, KLHDC7A, GPC6, ABHD14B, DSTN, COMT, CNOT12, UTRN, CXCL12, CGGBP1, POLR1G, SREBF1, HADH, H2AZ1, SCUBE2, NPC2,
CCDC85C, ZBTB45, PXMP2, GAS2L1, TMTC2, H2AC25, ANTXR1, COG4, RIPOR3, HMGN2, SSBP2, BLOC1S1, B4GALNT4, HR, TJP3, C9orf152, ARHGEF17, MCM7, RPL36AL, PROB1, SLC29A1, KCTD15, IGSF3, TMEM203, CDV3,
SAPCD2, ALDH3B2, THAP11, F8A1, BRK1, FRAT2, MLPH, MRPS18B, CLDN3, ZNF629, MSX2, NEK9, ANGEL1, OBSCN, CPOX, C5AR2, CAPN1, CBX8, ADIRF, CHST11, ATP5MF, IARS2, RNF26, TMEM256, PIGZ,
SERF2, PCNA, ANXA11, MTCL2, CPT1A, TMEM164, HID1, MAP6D1, NT5DC2, GPX4, PTK6, RPLP0, KIF20A, BNIPL, DCBLD2, SYT8, PLEKHG2, PITX1, XYLT2, MGP, LYPLA2, WWC3, TMEM139, ARSD, DVL2,
THSD4, NUP210, VCF2, RPS26, COL12A1, G2E3, RFC2, MOGAT1, ASPM, TMPO, ETF1, HMGB1, SCARA3, MSH5, MMP24OS, DPM3, DARS2, CRAT, SLC11A2, BAD, PLEKHA7, TLE5, ATRIP, DBI, AHNAK2,
RNASE12, DAGLA, SCRN2, MTHFD1, MARCHF9, INSIG1, OCEL1, ACOX2, ADCY6, SLC25A11, NDUFA2, CHCHD1, ALDOC, AGPAT1, CDC20, SLC16A3, TNRC18, KCNK2, SLC33A2, SCO2, JADE2, MAP4K2, LNPEP, BCKDK, NME4,
MSL1, TPI1, SLC39A1, ITPKB, SLC24A3, HFE, ICMT, CDC42EP4, WDR6, ECH1, REEP5, PPM1K, APRT, ZNF511, B4GAT1, ARHGAP19, TMEM223, SMC1A, ANLN, SSU72, DPY19L1, MGST2, THRA, THNSL2, HNRNPUL1,
PRRC2A, RAB15, UQCC2, EPHX2, TFDP1, KRT19, EXD2, FOXA1, DHDDS, RCCD1, PAIP2B, BANF1, KIF11, P2RY2, MVK, SAMD1, ADAMTS7, CRTAP, SH3D19, DHFR2, FLOT1, FAM89B, GINS1, DEGS2, NNT,
MAP2K6, TONSL, SH2D4A, AIF1L, STMN1, SLC2A4RG, SLC25A1, SLC22A23, HSD3B7, GPC1, SLC52A3, CKAP2, LHFPL6, GNAI2, HOXC4, PAGR1, PDZD2, PANK1, SPAG5, CDCA3, ENTPD1, DBN1, YWHAE, SIAE, ACACA,
LSM4, LAMTOR4, PGAP2, ARL6IP4, SLC37A4, KLHDC3, GATA3, ZBED8, NXN, INPPL1, SDC2, MXRA8, GLUL, TEF, SMIM3, LDAH, ACBD7, TP73, GPD1L, C6orf120, GRAMD2B, CREB3L2, TRAPPC4, NDUFB10, BDH1,
AIFM3, SOAT2, AKT1, HIGD2A, NFS1, TMEM141, RTL10, SEPHS1, TBC1D16, TARBP1, SPTSSB, MACROH2A2, AJM1, ZBTB4, CENPM, HIRIP3, CENPF, NAALADL2, NR2F2, GSE1, VASH1, FZD1, CRACR2B, TEAD2, MRPS26,
ATP23, LDLRAP1, TYSND1, SPDEF, PIGV, ORAI3, DLGAP5, AP1S1, RFC4, ELF5, PFN1, TMC6, PRKCA, PCGF2, HNRNPF, PTMS, LDLRAD4, UCP2, CHDH, DNASE1L1, PADI3, AKR7A2, FOXRED1, NDUFB1, CLEC1B,
RTN2, SORBS2, MYL6, EME2, LRRC14, HOXC12, FAM110A, RIMS1, TTLL3, LMBR1, UBTF, TRIL, GSDMD, PIK3C2B, ARHGDIA, AMZ1, ACAD10, KRT8, ITGB5, MDK, SAMHD1, SYT15B, SPATA2L, RNF145, GRPR,
DHTKD1, TSTD1, NCAPH, LANCL1, ATP5MC2, PLXNB2, HRAS, NIF3L1, METTL26, BEX3, LRCH4, TTK, CBFA2T3, TENM2, PLEKHG4B, PAQR4, DOP1B, UBL4A, MPP7, DGLUCY, ERBB4, KIF1C, AUTS2, NINJ1, PAFAH1B3,
EPB41L1, CNIH2, SEPTIN6, RARA, UQCRC1, PCED1A, NCAM2, NSD1, RACGAP1, ACTR1B, C9orf40, S100A13, PCDHB16, ERMP1, CYP2S1, GRTP1, TUB, NXPH4, THOP1, MINDY1, TADA3, CUEDC1, PDK3, PHF19, CDK2AP1,
POC1A, IKZF2, EHMT2, MTERF2, SERPINA6, PHF21A, RIMS4, PTPRU, CFAP44, SELENOH, ACSF3, SUSD3, PLEKHG5, TBC1D2B, HSDL1, NOL3, SATB1, MLLT6, CST3, CRABP2, C8orf82, JAG2, IGF1R, PCLAF, CYB561,
FGFR2, IGFBP5, HS6ST3, CNRIP1, ADGRL1, SERTAD4, TECR, NIPSNAP2, ZDHHC12, KCNK5, HILPDA, HCAR1, PAXX, MLST8, NHSL3, GRIK3, FDPS, GAMT, SAC3D1, IRX5, KIFC2, RNF208, TUBB, PRKDC, AGAP3,
CCDC125, PHLDB1, MKI67, NFIA, ESPL1, CCNB1, MTARC1, FXYD3, TIMELESS, DSN1, NPNT, CARHSP1, PFKFB3, CDC42BPG, DHCR24, FASN, ELMO3, LRP5, PPP1CA, PTTG1, SMAD6, GALNT11, AMDHD2, POLE, ABAT,
S100A4, PCYOX1, DDAH1, TEX264, GSN, PTPMT1, AKAP1, PYGO2, CREB3L4, CMBL, SELENOP, RBPMS, MCM3, PATZ1, RBM23, SLFN11, SEPTIN9, CCDC170, ABCC5, CNDP2, TMEM132A, TMSB4X, EVPL, THBS1, CGREF1,
MZT2B, ENTREP3, EHHADH, B4GALT2, DDTL, DLX3, POTEF, DDX17, STARD13, ZNF395, VPS72, AJUBA, CAMK2N1, TPM1, ALG10B, DCPH1, IL17RB, MEPCE, WNT7B, MSH6, CIRBP, TRIM45, JDP2, CCNF, PDCD4,
GREB1, SHMT1, DSCAM, TMEM54, LRIG3, SACK1D, MAZ, PRR12, TMEM106C, VEPH1, PGLYRP2, MDH2, APEX1, PPFIA3, RNASEH2A, CITED2, ROGDI, DMAC1, SLC66A3, EFNA3, PCYT2, H2BC5, ST6GALNAC2, HMG20B, FOXM1,
SYNGR2, SLC50A1, PDLIM2, MRPL34, VEGFB, CD24, CCNA2, SLC35E2B, RUSF1, SUFU, POGLUT3, RASSF7, PPP1R9B, UXT, ARHGEF26, PDK2, NDST1, SCARB1, ARRDC1, PRMT7, RPL15, FAM234A, E2F1, ARPIN-AP3S2, TESMIN,
BIRC5, TUBB4B, EPHB6, OXLD1, CDK18, ACOT4, ABHD10, ZFP36L2, POLR2H, EPS8L2, ARRB1, ARF3, STUB1, BCAM, TRIM8, ESRP2, ZWINT, SSNA1, IMPDH2, HOXC11, OXA1L, ARHGAP4, DHFR, KIF18B, NACC2,
S100A9, DDR1, METTL25B, TAGLN2, USP22, H2AX, ATRAID, RORB, TNS3, TOP2A, PHF20, SLC46A1, PBX2, P2RX2, MYRFL, HMCES, APEH, NLGN2, PCDHB13, BCL7C, TMEM109, EFNA4, CISH, EFHD1, S100PBP,
ZNF76, TRIOBP, NHERF1, ARHGEF19, PSD4, CD151, HCFC1R1, SUCLG2, GRINA, AGRN, PTBP1, KCNH1, BAIAP3, GNAS, DAB2IP, RBBP8NL, SELENON, MAGEF1, TBC1D5, PRC1, PPM1F, CADM1, SCAND1, GSTK1, ARHGAP1,
FAM168A, DENND2D, BCL2L1, PRIM1, NFIB, SORL1, SUOX, PIP4K2B, DPEP3, CYBRD1, MYBL1, HLTF, THNSL1, EIF4EBP2, RAB20, PIGX, CENPB, MCRS1, RMI2, ACSF2, EFCAB11, MPLKIP, NUBP2, UNG, CTBP1,
MUC1, ZBTB42, GATD3, TUBG1, ZNF704, THEM6, KIAA0930, HNRNPUL2, DCXR, BMPR2, ASB13, NR2F6, NUMA1, CDK5RAP2, PLK1, SLC25A10, RPP25L, NFIX, NAB2, SAMD10, BCOR, MPG, GLCE, TEAD4, USP13,
OSBPL5, RPS2, ZNF276, RBBP7, RAB25, IRF2, SSH3, SLC25A23, TCAF1, PABPC4, TGIF2, NPPC, POLR2L, UAP1L1, NLGN4X, LRFN4, LAMB1, MSRB3, MKX, ARLN, LPCAT4, IQSEC1, FRMD4A, ESPN, CCDC78,
IL1R1, RGL2, FDFT1, CTDSP2, RAPGEFL1, NDRG2, C14orf132, RNPEPL1, UQCR10, ELOVL6, CRIM1, PLP2, SOX12, NPDC1, TCEA3, NSD2, CCDC106, SURF1, USF2, KCTD1, ALAD, CACNA1H, GGT6, COG8, TPRN,
HDGF, GNB4, FZD4, TMEM229B, CAB39L, ACOT2, EMP2, LPAR1, MRPS16, COQ9, PPIA, TAB1, KCTD3, POU2F3, KNL1, GATA4, NDN, PLCH1, DEPDC1B, BACE1, TRPT1, NPRL3, NRARP, MAPK13, DSPP,
IL17RE, SLC25A29, EPN3, SLITRK4, ROBO2, APOE, ANXA6, PGR, ACAP3, TXNDC17, NEIL1, SLITRK5, BCL6, RPUSD1, RNF187, ACSS1, AP1S2, ARL2, NPTXR, ADGRB2, HOXC13, GGCT, MRPS34, TNK2, CFHR3,
CERCAM, ZNF552, EPN1, NCAPD2, LMNB2, B3GAT3, VPS26B, HOXC10, AREG, LRRC51, ST6GAL1, CCNI, FDXR, CCNO, PCDHA3, NUCKS1, TUBA1B, ATP8B2, RNASET2, TSEN34, PRXL2B, TMEM258, SEMA6A, TMT1A, POP5,
EI24, SLC75A1, LGALS1, ROBO1, GLI4, ENKD1, UNC93B1, CBR1, PDHB, TK1, TNFSF13, TMEM230, MRPL41, SRGAP2, AGR2, EHBP1L1, RTN4RL1, LRIG1, BUB1, NCOA3, TRPS1, PI15, PTPN14, C21orf58, PDGFB,
PBX3, FAM111A, SUN2, TRIM65, GPAA1, MARCKSL1, SREBF2, GALM, CDCA7L, SELENBP1, ESRRA, CRISP3, PPP2R5C, H2AJ, MAP3K1, CHST14, CPNE1, ALDH5A1, VIPR1, ANK3, HMMR, MYB, ARFGEF1, ECT2, RHOD,
PACS2, ZNF385A, NDUFS2, CDK4, PAK4, GOLIM4, H2AC6, PPM1H, POLD1, TPBG, HMCN1, BRCA1, CLMN, MICOS13, MEGF6, PREX1, GPN2, PLEC, LMNA, SLC40A1, PRLR, MCM5, GYG2, FAM20C, PACS1,
SIGMAR1, CISD3, CPAMD8, FZD2, RPL7A, EHF, TACC3, TTC39A, PEBP1, FEN1, PXMP4, PCDHB8, ACLY, ANKRD34A, H6PD, CDCA5, ELOVL2, GRAMD1C, TMEM219, TP53I3, CACNG4, GDF11, CCNB2, SOSTDC1, ABCC11,
CELSR1, CCND1, NAGA, DYNLT2B, ALDH3B1, PTGER3, NDC80, NEK2, ARSJ, TCF7L1, ERBB3, C11orf98, AURKA, FLOT2, P4HTM, PTPRS, SIDT1, GTPBP3, NAT14, CTXN1, SYNGR1, ENDOG, BAHCC1, TXNRD2, PDE4DIP,
PKP2, SIPA1L3, PSRC1, MAPK15, RUSC1, VANGL1, TMEM254, RARG, ING5, LDB2, PTMA, PGAM4, TFF3, MAP3K11, CTPS2, GALE, GUCD1, MSI2, MECOM, XBP1, CDK1, MPP2, NCOR2, SLC44A1, GPSM2,
SPIRE2, MCM6, ERGIC1, SMARCD2, INHBB, LDHA, ARHGAP15, MPP3, PODXL2, NIPSNAP1, ADCY9, BLNK, PBX1, CXXC5, TMCO4, RAB1B, ZNF362, ALDH7A1, HRNR, LMNB1, PACSIN1, LIMK2, SCNN1A, PMVK, SFXN2,
MCF2L, COX8A, KAZALD1, PLCE1, MEGF9, PLEKHJ1, UBE2L6, ZNF444, HACL2, SYT7, ID1, RECQL4, KCNK6, GHR, TDRD5, RBL2, SCRIB, CDC25B, FKBP9, TSPAN15, RHOV, GRHL2, CITED4, PFKL, CDC7,
ATP5MC3, ABCA2, INPP5J, HPN, PNKD, PTPRF, TMEM52B, SERTAD3, ESR1, PDE7A, MXD3, MARVELD1, EGLN2, TTC6, RALGPS2, CYB561A3, TP53I11, NLRX1, NUDT22, MAVS, RHOBTB3, PRKAR1B, PLCB3, PKD1L1, NKAIN1,
PDZK1, CTDSPL, TFAP2C, FAABTP, TNS2, LY6E, ABR, NOTCH3, CTDSP1, PIGM, RAB26, OLFML3, SNCG, GPRIN1, H1-0, AFF3, SLC4A2, ANKRD9, TAX1BP3, MCRIP2, MCM4, STX10, SDHA, CCDC85B, LHPP,
NME3, ARL3, KIFC1, PLEKHH3, PGLS, EPOP, MGME1, DDAH2, SEC14L2
